Gene list: cefalexin-1273
Species: Homo sapiens
Database: Harmonizome dataset CMAP Signatures of Differentially Expressed Genes for Small Molecules
Set type: small molecule perturbation
Association: gene-small molecule associations by differential expression of gene following small molecule perturbation
Measurement: gene expression by microarray

Increased expression (96):
ABHD6 ACTA2 AEN AKAP13 ALDH2 AP1G2 APOL2 ARHGAP35 ARNT BAD BCORL1 C1RL CACNB1 CCND1 CCNF CDC14A CEBPD CHMP6 COL11A2 CYB561 DDN DGCR11 DLG4 ECSIT EGR1
EML3 FLT1 FST FUS GBF1 GPR107 H1-4 HDAC7 HK2 HYI ICAM1 INF2 INHBA ITGA2 LAIR2 LAT2 LILRB3 MAP4 MIA2 MICAL3 MRPS12 NAGPA NFATC3 NUMA1 OTUB1
P2RX7 PAPOLA PCCA PLSCR3 PMFBP1 PORCN PRDM2 PTAFR PTCRA RAB11FIP3 RABGAP1L RANBP1 RC3H2 RGS10 RPL7 RRP1B RTL8A SENP3 SIN3B SIRT5 SKIL SLC15A3 SLC16A5 SLC67A1-AS SLC6A8
SNHG20 STX1A SUGP1 SYNJ2 TAOK1 TBXAS1 TCF3 TNFAIP2 TNFRSF8 TRAF1 TRAM2 TUBB3 TYMP UNC45A ZBTB40 ZFYVE9 ZMIZ2 ZNF137P ZNF500 ZNF552 ZNHIT2

Decreased expression (97):
USP5, ZFYVE21, BTBD3, ZNF586, BBS10, SRD5A3, ZBTB3, LMAN1, ADAM10, SLC25A46, HMGB3P1, PSAT1, PITRM1, TLR4, TAF12, MANSC1, DPY19L4, EGR2, APIP, DARS2, PBX3, ECI2, ABCA11P, BRIX1, THEM6,
OSGEPL1, FHL3, MACIR, GUF1, B3GNT2, NFS1, CDC37L1, COMMD10, PRAF2, SCYL2, FAM222B, ECHDC1, ARID4A, CTPS2, CBLL1, CLDND1, BAG2, EXOC5, ARPC1A, DNAAF2, RNFT1, RAB4B, ACOT13, SENP2, NMD3,
RBM7, NT5M, RHBDF2, SIRT2, ERN2, RPE, SERPINB10, ASTE1, ZNF665, BPNT2, KPNA4, AKIP1, CASD1, ANKS1A, DENND4A, HSPA4L, STBD1, BATF, TRAPPC6A, TM7SF2, ARHGAP12, PCNX4, SELENOT, ATAD2, TGIF1,
ZNF37BP, AIDA, GSTCD, AKTIP, ZNF227, N4BP2L2-IT2, WDR5B, UBFD1, F3, ZNF250, EOGT, YIPF5, BAHD1, C5, MANEA, EIF2S3, ABCC4, CPSF7, BRIP1, CGRRF1, POGK, TRIM16
